Organism: Rattus norvegicus
Source: Enrichr library DrugMatrix
Set type: genes differentially expressed in rat or human cells and tissues after a compound
Resource: https://ntp.niehs.nih.gov/drugmatrix/

Up-regulated or higher (355):
Abcb10 Abi1 Acta2 Acyp1 Adgre5 Adora3 Adra1b Akap8 Akt2 Alox15 Alox5ap Alpk3 Ankib1 Ankrd13c Anxa1 Apoa1 Arf4 Arhgap45 Arhgef18 Arl8b Arpc1b Asic3 Asxl1 Atp2b1 Atp5f1a
Atp5pb Baat Banf1 Bcas2 Btg2 C17h6orf62-ps1 C2 Capn15 Cavin2 Cblb Cbln2 Ccl6 Ccni Ccnt2 Ccr1 Cd1d1 Cd44 Cd47 Cd48 Cd53 Cd63 Cd74 Cdc42 Cdc42ep3 Cdca4
Cdh1 Cdk11bl1 Ceacam1 Cert1 Cfl1 Chd4 Cib1 Cic Clcn1 Clk3 Clta Cltc Cndp1 Col1a1 Cox18 Cox5a Cpeb4 Creg1 Cs Csrp1 Ctbp1 Ctla2a Cxcl12 Cxxc5 Daam1
Dapk1 Ddx27 Ddx42 Dhx38 Diaph1 Dnajc9 Dohh Dot1l Dstn Dusp2 Dusp7 Dut Dync1li2 Emc3 Ewsr1 Exoc3l4 F5 Faap24 Fam111a Fam117a Fam193b Fam98c Farsb Fermt3 Fgl2
Fhl1 Flna Fmnl1 Foxm1 Foxn3 Fth1 G3bp2 Gch1 Gda Ghdc Glb1 Gldc Glod5 Glul Gnb1 Gp5 Gpsm3 Gripap1 Grn Gsta2 Gstp1 Gypc Hand1 Haus4 HIAT1
Hipk1 Hk1 Hmbs Hmga2 Hmgb1 Hmgb2 Hnrnpk Hrg Hspa5 Ibsp Id2 Ifit1 Ifngr1 Igfbp5 Impact Incenp Inhbe Inpp5b Irf7 Itgb2 Jagn1 Jmjd1c Katnbl1 Kcna2 Kcnn4
Kdelr1 Klf7 Lage3 Lamp1 Lcp2 Ldha Ldhal1 Lgals3 Lgals3bp Lgalsl Lig4 LOC120101643 LOC286991 LOC498277 Lrba Lyl1 Lyz2 Maf Mag Mapk14 Marchf6 Mau2 Mbd6 Mdc1 Med1
Med24 Memo1 Mfn2 Mgat3 Mgst1 Mki67 Mmp14 Mmp2 Mrpl53 Mrps11 Mrps5 Msl2 Mutyh Mvk Mxd4 Mybl2 Myh9 Myl11 Myo9b Ncapd2 Ncln Nek9 Nfe2 Nfe2l2 Nin
Nisch Nlgn2 Nptxr Npy Nxt1 Oas1k Os9 Oser1 Pabir1 Pan3 Papss1 Pcbp1 Pcyt1a Pdlim1 Pecr Pgap6 Pias1 Pih1d1 Pkd2 Pklr Pkn1 Pla1a Pld2 Pnpla2 Pola2
Polr2f Pom121 Pon2 Popdc2 Ppp1r9b Ppp4r3a Prelid1 Prf1 Prg2 Prkab1 Prpsap2 Prr13 Prr14 Psma6 Psmb4 Psme2 Ptgds Ptpa Ptpn11 Ptprj Ptpro Pts Pttg1ip Pum2 Qki
Rab5if Rab8b Rac1 Rai14 Ranbp9 Rasa3 Rb1 Rbm25 Rbm3 Rbm39 Rbpms2 Rere Rhog Rnasel Rnf10 Rpia Rpl29 Rpl35a Rpl6 Rps11 Rps17 Rps20 Rps5 Rps7-ps20 Rps8
Rpsa Rrm1 Rrp7a RT1-Da Runx1 Sars1 Scn4a Sdcbp Sec11a Sec31a Septin5 Serpini2 Sert1 Sertad2 Sh2b1 Shisa5 Sike1 Slc30a9 Slc6a18 Slc7a9 Smad5 Smox Snrpb Snrpel1 Snx5
Son Sqor Src Srsf11 Srsf5 St3gal5 Stard7 Stmn1 Stmp1 Stt3b Syvn1 Tacr1 Tagln2 Taldo1 Tarbp2 Tardbp Tfrc Thada Thrap3 Tk1 Tln1 Tmcc2 Tnf Tollip Tpm4
Tpt1 Trappc13 Tsc22d4 Ttyh3 Tubb4b Ubxn6 Ucp2 Uhrf2 Uqcrh Usp33 Vdac3 Vim Vps51 Vwf Wbp2 Wdr1 Wdr13 Xpo1 Ybx3 Ypel4 Ywhah Zc3h7a Zfc3h1 Zfhx4 Zfp422
Zfp469 Zfp598 Zfp638 Zmynd8 Zranb2

Down-regulated or lower (245):
Abtb1, Acadl, Acp5, Actl6a, Adora1, Adss2, Alas2, Anapc11, Anp32a, Anp32e, Ap1s2, Ap2m1, Apoo, Arhgap11a, Arhgdib, Arid2, Arl4a, Arl5c, Arpc1a, Atg101, Atosb, Atp1b1, Atp5mc2, Atp5mc3, Atp6v1c1,
Babam2, Bckdhb, Bloc1s2, Bnip3l, Bola1, Bola3, Bud23, Bzw1, C1h11orf58, Ca2, Capg, Ccdc12, Cdca8, Cdipt, Cdk1, Cdkn2c, Ciapin1, Cisd1, Ckap5, Clns1a, Cma1, Cmpk1, Cnot9, Col10a1, Commd8,
Copb2, Cope, Cops4, Cops6, Copz1, Cox17, Cox7a2l, Cox7b, Csde1, Ctnnbl1, Cul3, Dctpp1, Dek, Dhrs1, Dhrs11, Dnase1l3, Eef1b2, Eif2s1, Eif4a1, Eif4e2, Eif5, Emc10, Etf1, Fam120a, Fam89b,
Fam98a, Fbl, Fbxo7, Fcna, Fmc1, Fn3k, G0s2, Gadd45a, Gar1, Gars1, Ggh, Gpnmb, Gusb, H1f0, Hdac1, HIST1H4B, Hmgn3, Hnrnpm, Hprt1, Hspa8, Hspe1, Ier2, Ifrd2, Ints14, Ip6k1,
Isca1, Kel, Kifc1, Pnp, Larp7, Lcn2, Lcp1, Lig1, LOC366772, LOC685548, Lsm5, Lsp1, Lyar, Macroh2a1, Mat2b, Med25, Mesd, Micos10, Minpp1, Mkrn1, Mmp9, Mob1a, Mpp1, Mrpl16, Mrpl28,
Mrpl9, Mrps23, Mrps33, Msrb1, Mvd, Ncaph2, Ndufa5, Ndufaf8, Ndufb10, Nkg7, Nop53, Nploc4, Nsa2, Nsun2, Nucks1, Nudt16l1, Nudt21, Nup210, Ola1, Osbpl9, Ostf1, Pdia3, Pgls, Phb2, Phospho1,
Pitpnb, Plac8, Polr2g, Ppa1, Ppp1r18, Prdx1, Prdx2, Prph, Psma4, Psma5, Psmb10, Psmb3, Psmb7, Psmc2, Psmc4, Psmd13, Psmd4, Psmd5, Psme4, Puf60, Rab11a, Racgap1, Rack1, Ran, Rexo2,
Rfc3, RGD1561181, RGD1563521, RGD1564906, Rgs2, Rnaset2, Rnf7, Rnpep, Rpl10, Rpl10a, Rpl12, Rpl21, Rpl23, Rpl32, Rpl39, Rps10, Rps15, Rps19, Rps3a, Rps6, S100a4, Sae1, Samm50, Sav1, Sdhb,
Sec22b, Selenow, Septin9, Serp1, Sf3b2, Sfpq, Sms, Snrnp27, Snx3, Sod2, Sparc, Spc24, Spcs3, Sumo3, Swi5, Tbca, Tmed9, Tmem14c, Tmem256, Tmem50a, Tnip1, Top1, Tprg1l, Trim28, Trir,
Tuba1b, Tubb5, Tyrobp, Ube2b, Ube2z, Ubl4a, Ubqln1, Ubqln4, Unc93b1, Urod, Use1, Usp3, Vdac2, Vps36, Wtap, Xpo7, Ypel3, Zdhhc16, Zfand6, Zfx

Gene list: Lead (II) Acetate-200 mg/kg in Saline-Rat-Bone marrow-3d
